# CPC006 HT29 24H-tipifarnib-p2-10.0

Organism: Homo sapiens
Source: Enrichr library LINCS L1000 Chem Pert
Set type: genes differentially expressed after treatment with a drug or compound
Resource: https://clue.io/

Up-regulated or higher (49):
ITGAM RNF19B FUBP1 NR3C1 ANGPT2 CD320 BRCA2 CNOT8 LMO4 FMR1 CYP2E1 MPC2 KBTBD11 ACSF2 AKR1C3 MAPK14 CNOT3 IFI44L CCDC25 ULK2 C2CD5 TCTA ANKRD2 CBLL1 PGGHG
ALG8 CLEC1B ALDOA RPAIN NUP133 SDHAF3 ASGR2 CALM3 APOD ASH1L ITGB2 EDAR CEP104 DHX9 ABCB4 APOC4 ITSN2 ASRGL1 DECR2 ADH5 SASH3 NEU2 SNCA ALDH9A1

Down-regulated or lower (39):
AKR1B1, ARHGAP19, ARPC2, ASIC2, ATP2B1, ATXN7L1, BCAT1, BPESC1, CA12, CFLAR, CYP2A7, DDX28, DEPDC5, DHRS2, DNAL4, DOC2B, DPP6, DYRK1B, EED, GCNT3, GFRA2, GSTZ1, HCN2, HFE, HLF,
HMGCS1, MTCL1, NFE2L2, NPC1, PRKCD, PTPRF, REX1BD, SESN1, SH3BP5, SMC4, STK25, TNIP1, URI1, XPNPEP2
